# ATF4

Organism: Homo sapiens
Source: Harmonizome dataset LINCS L1000 CMAP CRISPR Knockout Consensus Signatures
Set type: gene perturbation
Association: gene-gene associations by differential expression of gene A following perturbation of gene B
Measurement: gene expression by L1000 assay

activating transcription factor 4. This gene encodes a transcription factor that was originally identified as a widely expressed mammalian DNA binding protein that could bind a tax-responsive enhancer element in the LTR of HTLV-1. The encoded protein was also isolated and characterized as the cAMP-response element binding protein 2 (CREB-2). The protein encoded by this gene belongs to a family of DNA-binding proteins that includes the AP-1 family of transcription factors, cAMP-response element binding proteins (CREBs) and CREB-like proteins. These transcription factors share a leucine zipper region that is involved in protein-protein interactions, located C-terminal to a stretch of basic amino acids that functions as a DNA binding domain. Two alternative transcripts encoding the same protein have been described. Two pseudogenes are located on the X chromosome at q28 in a region containing a large inverted duplication. [provided by RefSeq, Sep 2011] (NCBI Entrez Gene Database, 468)

Increased expression (249):
MAGEA3, SERPINA3, E2F2, SERPINA5, MAGEA12, DHRS2, ETNK1, PEG3, SLPI, SERPINA1, CP, CTSC, ALDH1A1, CLU, CHI3L1, ALB, MAGEA1, CCL20, HHEX, UGT2B28, IQGAP2, GBA1LP, IFI27, SHTN1, IGFBP1,
F2RL1, VNN1, MAMLD1, FUCA1, CD59, HMGCS2, PLAT, CMTM6, SCGB2A1, PERP, HSPA1A, ADH1C, GATM, IGF2BP3, DYNLT1, EMP3, LGALS13, ARID4A, CFH, ATF3, FTH1, EPAS1, TM4SF1, SSX1, CD163,
MAOB, HMGN5, GLIPR1, KCNJ16, MS4A6A, EDN3, DCPH1, WFDC2, ZNF185, CD14, CRP, TSEN2, ABHD3, MAGEB2, ALDH3B2, TMEM255A, NPTX2, IKBKE, IL1R2, ORM1, ESR1, TMEM165, S100A2, STK10, MAGEA4,
XIC, APOC2, KRT8, RAB5IF, HAMP, MUC16, ME1, SNX10, KCTD5, C9, C1QA, GCH1, GPRC5A, GLCE, CD48, CLDN1, SFN, HACD3, GOLT1B, YTHDF1, MYO5C, ANO1, PROM1, GSTO1, CYP2E1,
FXYD5, ARHGDIB, HP, MGST3, AKR1B10, SLC26A2, SAR1B, MAT2B, AMBP, CPB2, DEFB1, COMT, UGT2B4, ACSL4, COG2, SPA17, SERPINA6, EMC3, ARPC5, VSIG4, PTER, DRC9, CASP8, OXSM, MAPRE1,
CLDN10, KYNU, ADAMDEC1, SALL1, DCUN1D4, COBL, SOHLH2, PAQR3, GTPBP8, CYP3A5, CXCL10, SPP1, NXT1, MBL2, MICB, SLC26A3, GPX3, ERGIC2, DPY19L2P2, STXBP2, KRAS, EFHC2, TIMP1, F3, CKS2,
SLC39A8, AHSG, ARL14, HSBP1, MAGEC2, FCGBP, C3, KLHL23, VAMP8, ITIH2, PARP12, HPRT1, TLR5, UGT2A3, MAGEA10, SLC39A14, ANXA2, NDP, SULT1A1, MS4A4A, HTATIP2, CD44, SMPDL3A, GCLM, SLC38A4,
C2CD5, CAPG, H1-2, BCAP29, EHF, CD86, CXCL8, SMC5, KRT15, H2BC12, SAA4, MUC5B, TPTE, ELOVL2, DHRS7B, APOB, APOA2, APOBEC3B, SETMAR, SGK1, SQOR, ITPR3, BEX4, CGRRF1, PBK,
ANGPTL3, UCP2, GGH, PHF11, AKR1C4, S100A7, FOXL2, AGT, SF3B5, CALML5, BCL2L1, SPTSSA, PSMD10, EFCAB11, TOM1L1, CRIPT, ANKRD36, SCG5, MTMR1, PDLIM4, SERPINC1, SCN3A, FAM169A, CRNKL1, SLC30A10,
SDHAF3, TNFSF10, FABP1, IMPA1, NAXD, RGS1, KLF3-AS1, USP6NL, PLAAT1, DIRAS2, CHIC2, AKAP12, NPL, SERPINA7, STRAP, TRAF4, PKP2, CAMK2N1, IL15, TMSB15A, TFEC, ATP5F1C, CYP2C8, EMP1

Decreased expression (250):
LSM5, NOTCH3, STC2, CXCL14, MYLK, AQP1, AUTS2, CLC, GJA1, SRC, SLC7A5, LIMCH1, NDRG1, FBLN1, PEBP1, TCN1, STUB1, CTSZ, COXFA4L2, HEY1, CEACAM6, PFKFB3, CHAC1, SPARC, SLC6A8,
TIMP3, SULF1, BGN, H1-0, AARS1, NR3C1, CASP2, NDNF, CPA3, PRKDC, P3H2, KLF7, CPE, GARS1, PDGFRB, NTS, SFRP4, TGFBR3, LAMP3, RNASE3, WARS1, ELN, ADAMTS1, DPYSL3, THBS4,
FABP4, COMP, NFATC3, PFKL, MKNK2, CFD, PYCR1, RNF144A, CCNB2, TPM2, IPO13, CADM1, GREM1, VWF, DIP2C, PWP1, COLEC12, RPS6KA2, DDIT4, PCOLCE, KBTBD11, SMYD3, ZNF586, RAPSN, LHFPL6,
CEACAM5, DNAJB6, EIF2S3, MGP, TARP, PCDH9, CRYAB, TNFAIP6, UCHL1, SIRPA, TBX3, PLN, ATF4, SIRT3, SLC7A1, CRISPLD2, CEP15, ACP3, GSE1, ESRP1, SLC1A5, PTK2, TNS1, CX3CL1, G0S2,
DDR2, NEO1, SPOCK1, CALCA, ADM, FKBP9, TM7SF2, HLX, NRN1, INSR, MXRA8, RPS17, RFNG, ACTC1, AMMECR1, TP63, UNC13B, XPOT, COL5A2, TCF7, LIMS2, TNS3, LPCAT1, BTG1, JAG2,
TCF7L1, RCAN1, TWIST1, LAMP5, CFLAR, LTBP2, TSPYL5, DNAJA3, LMO3, OLFM4, VEGFA, BPI, NCOR2, PGGHG, NME4, EDNRB, CYB5A, CHGB, KDM3A, GATD3, ANGPTL2, KCNJ15, GRAMD4, REPIN1, FERMT2,
RGS5, COPZ2, CXCL12, IDE, P4HB, PF4, SNCA, BHLHE41, SDC1, MFAP3L, KLK12, BAG3, FUS, PSAT1, AZU1, IGF1, ACLY, TBX2, FADS1, MN1, DDAH1, BRD4, CBS, PCK2, ADGRL2,
CYP1B1, JADE1, KCNS3, IGFBP5, KLF5, MMP12, COL18A1, HSPB7, STK39, MFAP4, AOC3, SEMA3G, KAT6A, LGR5, CD248, SHMT2, CARMIL1, FBLN2, GRB7, RASA4, SELP, CD93, BEX1, BAHCC1, MALL,
PLXND1, ATP5F1D, MYH11, DYNLL1, LXN, ZW10, CD36, AP2A2, SLC38A10, ATXN10, CIT, IARS1, CTSG, ALOX5AP, AMOTL2, UBR5, STT3A, HNRNPA0, ARID5B, ID4, FSTL1, SEMA5A, PPP1R3C, PLIN1, SEMA3C,
CELSR1, PRTN3, GNAL, MME, MED13L, ASAP1, GPM6B, MYH10, COL8A2, IRS2, HSPG2, NUAK1, NFIB, THBS2, ADAM12, STC1, SCD, PHF10, ACKR3, GSTP1, ACTB, SCNN1B, YY1AP1, ENAH, EHD2

Link: https://ncbi.nlm.nih.gov/gene/468
